Gene list: BRD-K72437469
Species: Homo sapiens
Database: Harmonizome dataset LINCS L1000 CMAP Chemical Perturbation Consensus Signatures
Set type: small molecule perturbation
Association: gene-small molecule associations by differential expression of gene following small molecule perturbation
Measurement: gene expression by L1000 assay

Increased expression (197):
VDAC1 MTUS2 SPARC STARD13 PRDX1 TUBB2A ATP5PD GREB1L SNRPF HSPB1 IL17RA CDR2L MYH9 MMP11 FANCL ADAMTSL3 PLCL1 AGPS ABLIM1 DYNC1I2 RPL27A AGL AVIL ZXDB RPS24
GNAS FH GPI SLC16A1 PNRC1 ACYP1 RPS20 SOWAHC OXA1L IRAK3 DYSF FNDC3B UNC5B HDHD5 UBXN2B COPA MZB1 NME1 MED13 NUMB DIRAS2 PLAAT2 PCBP2 COX6A1 SNX7
DDX3X SPTBN1 TARS1 CSDC2 MTHFD1 CNBP ATP5MC2 ELL YWHAH WAC FTSJ1 RBMS1 STARD5 RGS5 MAL PDCD5 SYNJ2 ZNF345 HADHB MAGEA4 HSPA9 SCAI MAGEA12 JUP TNS3
SLIRP SAMD4A STAT1 KCNA3 MACIR SDS UBE3C GALNT2 MTARC2 JRKL PTER CXCL10 RREB1 PELI2 SLC8B1 MARK4 ACADM RTL8C ALAD CCND1 GREM1 MRPL19 MAGEA3 DEPTOR RHOH
AK4 SLC39A14 HIGD2A HSPA4 CLIC4 MOBP DIS3 ALDH7A1 IARS2 DNAJA2 VDAC2 LAMC1 MAIP1 RPL22 DAD1 IGBP1 NQO2 PLAAT3 IARS1 LILRA2 JAM3 EIF4B NDUFA1 NPM1 VWA8
ATP5PF THBS2 TCF7 MRC2 LAMA3 EEF1B2 SLC35D1 CREG1 RAB1A FABP2 NDUFB3 RSL1D1 ACE2 CDX1 FGF1 NXPE4 JAKMIP2 SLCO4A1 YME1L1 SH3PXD2A HSPE1 ATP5F1C CYP2J2 ACLY SLC2A5
EIF3I CAMK2G SCFD1 PGBD5 SNHG20 HNRNPK ARHGEF16 PLSCR4 TLN2 WDR45B HSPA6 OLFML2A CANX SLC39A4 GPBP1L1 SLC15A3 POLR2K GGH PLPBP RPS21 MCM4 PPP1R11 ASPN COX7B OLR1
TOPORS SPIN1 ABHD17B RC3H2 ZNF706 FASTKD1 YBX1 LCP2 ATP5MC3 ERBB3 NDUFS1 TOMM22 ZNF85 DCSTAMP GNG5 PIEZO1 HAO2 ATP2A2 MAGEA10 PRP4K TXN METAP2

Decreased expression (275):
EFNB3, APH1B, P3H4, PPIE, H2AP, LYRM1, SEC24B, PARG, PANK2, S100A3, RSPH14, GATA1, OBP2A, DUS2, WIF1, TSPYL1, TOMM34, ROBO1, CIRBP, ABCC2, PRPS1L1, ZNF785, EYA1, TTC19, KRT15,
DNALI1, HADHA, TMEM62, SCGB1A1, CHST12, KAZALD1, ADGRG2, TSSK1B, H2AC18, VPS41, CCT6B, INSL4, CCDC70, SKIC2, ICA1, ROPN1B, GNPDA1, ACSBG2, ZNF606, LCN1, FBXO22, CYP1B1, TNFRSF1B, MB, CRTAC1,
TFF1, KLRC3, AMHR2, CRTAP, FRK, KLRD1, ZPBP, DMBT1, AKAP7, CHIA, CYP2F1, IFT56, LOC283683, USP20, SEMA4F, MIOS, IRF2, LRRC36, WTAP, ASB4, ZMYND10, METTL9, ANKMY1, LRRC49, FKBP10,
HLA-DMA, RNASE1, ZDHHC4, GMPR, DNAJC17, KDM4D, IRGC, SYT13, MLANA, FAM182A, SCNN1B, FECH, KLRF1, SOX1, PPP2R3C, MRTFB, AFF3, RARB, ELAC2, TXNRD3, ACTL7B, DEXI, PCMT1, VAV1, LCMT2,
KYNU, KRT31, AKT1, XYLT2, CTSF, GALR1, STAMBP, ATPAF2, KIF5C, GABRP, AGO4, PYGO1, HBBP1, MRPL28, POMZP3, AKAP3, CFAP46, ADRB2, GBA1LP, SHCBP1L, RAMP2, LYPD1, PTGS2, ARL4A, CEACAM3,
DLX6, ARHGAP28, CARD14, MMP20, BMERB1, GAPDHS, SETX, HLA-DRB6, MTMR1, SLC38A6, RLN1, CITED1, TBC1D5, PIR, DDIT3, HS3ST1, WRAP53, GNAL, STAT4, TSNAXIP1, EFS, TSSK2, LRP2BP, TTC12, ATXN7L1,
IFI35, PPA2, CSN1S1, PRM1, TMX4, SYT17, IL1R1, COQ3, SEPHS2, MAP3K7, CFAP45, ZNF629, ARFGAP2, RWDD2B, UPK1B, EOGT, SLC67A1, BCL7B, RTN1, ZBBX, CLEC10A, GNPTAB, CUL9, RAE1, PDK3,
TMEM9B, WNT3, ACTL8, PCSK1N, ERMP1, OGFOD2, ARFIP1, CST8, UBOX5, QPCT, ADPGK, TEC, CCR6, SYNGR4, OR7A17, GOLM1, BRD9, MC3R, NECAB3, MDK, PRKD3, INTS15, PARN, NENF, ANXA4,
EFNA5, ETF1, CLGN, ST7, PTHLH, NSG1, PTN, NUP43, TEX264, SAMM50, ADGRG6, HOXD11, CD8B, SERPINB6, ANKRD7, MYLK3, SLC25A30, PGAP1, CLTA, TASP1, CXCL5, PLEKHF1, DLX5, NIPSNAP2, REC8,
TM4SF20, MRM2, NUP88, SIPA1, SRD5A3, GCNT2, ALOX15, ZNF562, LIFR, NBAS, FSCN2, NCAPD3, CCDC40, S1PR2, AGFG1, POP4, ELOVL6, SNX6, IRX5, ALMS1, YTHDF2, TSC22D1, CD38, HBQ1, MTMR10,
GNAT3, DCLRE1A, S1PR5, CHRM4, DISC1, DGLUCY, SLC24A1, PPP1R2C, TOR3A, ZNF764, DECR1, TMED1, CABYR, AAGAB, DPEP3, SPX, NPRL3, FAM184A, LGSN, ADGB, BTBD7, PLSCR2, ACTL7A, FGF18, PHTF2
